Organism: Homo sapiens
Source: Harmonizome dataset Carcinogenome Chemical Perturbation Carcinogenicity Signatures
Set type: small molecule perturbation
Association: gene-small molecule perturbation associations by differential expression of gene following small molecule perturbation
Measurement: gene expression by L1000 assay

Increased expression (84):
P4HTM, STIMATE, TERT, SFTPB, GPER1, PPARG, TXNRD1, ST3GAL5, CIAO3, MLLT11, E2F2, HMOX1, ABHD4, CXCL2, CSK, IKZF1, HSPA1A, PRKCH, SLC27A3, CCL2, ARID4B, DHX29, ATP11B, HLA-DRA, WDTC1,
HTR1B, PRR15L, GEMIN8, XPNPEP1, PCBP3, GSTZ1, TEX10, EPHX3, KCNQ3, CTSE, AVPR1B, GUCA1B, FGF6, GPATCH8, SOX21, OR1D4, TEX28, TEC, ADRB2, OR2S2, IKBKE, GFRA4, RAB1B, ACRV1, CHRM4,
XKR8, ODAD2, PRAMEF26, IL25, CEACAM4, H2AP, AFF2, FOXN1, CAPN11, AGO4, SLC5A5, FKBP14, DRD1, CD200R1, BTG4, GJA9, CCKAR, KCNE1, KEAP1, OR2H1, ZNRF4, SRY, HCN4, FGF3, NDE1,
PLA2G2E, CST8, SMCP, TAS2R1, KCMF1, SCN10A, RGSL1, XCR1, FAM90A1

Decreased expression (22):
- LDHD (lactate dehydrogenase D)
- PCNA (proliferating cell nuclear antigen)
- HAT1 (histone acetyltransferase 1)
- GOLT1B (golgi transport 1B)
- ADI1 (acireductone dioxygenase 1)
- COG2 (component of oligomeric golgi complex 2)
- FAIM (Fas apoptotic inhibitory molecule)
- TBC1D31 (TBC1 domain family member 31)
- NRIP1 (nuclear receptor interacting protein 1)
- RALA (RAS like proto-oncogene A)
- DDIT4 (DNA damage inducible transcript 4)
- DNTTIP2 (deoxynucleotidyltransferase terminal interacting protein 2)
- NGRN (neugrin, neurite outgrowth associated)
- UGDH (UDP-glucose 6-dehydrogenase)
- ZNF586 (zinc finger protein 586)
- WASHC4 (WASH complex subunit 4)
- HSPA13 (heat shock protein family A (Hsp70) member 13)
- GRWD1 (glutamate rich WD repeat containing 1)
- FBXL12 (F-box and leucine rich repeat protein 12)
- LYRM2 (LYR motif containing 2)
- OXA1L (OXA1L mitochondrial inner membrane insertase)
- MYL9 (myosin light chain 9)

Set: CRCGN014_HEPG2_3H:K20
cupferron 39.8 um perturbation at 3 h in HEPG2 (Carcinogenome)
